BRD-K54606188_(+)-JQ1_HA1E_24_h_3.33_um
Homo sapiens, Harmonizome dataset LINCS L1000 CMAP Signatures of Differentially Expressed Genes for Small Molecules

Set type: small molecule perturbation
Association: gene-small molecule associations by differential expression of gene following small molecule perturbation
Measurement: gene expression by L1000 assay

Increased expression (120):
- 1060P11.3
- ABCG1 (ATP binding cassette subfamily G member 1)
- ACACB (acetyl-CoA carboxylase beta)
- ADH1B (alcohol dehydrogenase 1B (class I), beta polypeptide)
- ADI1 (acireductone dioxygenase 1)
- AKR1C1 (aldo-keto reductase family 1 member C1)
- AKR1C2 (aldo-keto reductase family 1 member C2)
- AMFR (autocrine motility factor receptor)
- ANKRD11 (ankyrin repeat domain 11)
- AP3D1 (adaptor related protein complex 3 subunit delta 1)
- ASMTL (acetylserotonin O-methyltransferase like)
- ASS1 (argininosuccinate synthase 1)
- ATF3 (activating transcription factor 3)
- BMP2 (bone morphogenetic protein 2)
- BRD4 (bromodomain containing 4)
- BTG2 (BTG anti-proliferation factor 2)
- C14orf132 (chromosome 14 open reading frame 132)
- CCNG2 (cyclin G2)
- CD24 (CD24 molecule)
- CD36 (CD36 molecule (CD36 blood group))
- CDKN1A (cyclin dependent kinase inhibitor 1A)
- CEMIP2 (cell migration inducing hyaluronidase 2)
- CES1 (carboxylesterase 1)
- CHST15 (carbohydrate sulfotransferase 15)
- CITED2 (Cbp/p300 interacting transactivator with ED-rich tail 2)
- CPM (carboxypeptidase M)
- CPT1A (carnitine palmitoyltransferase 1A)
- CRISPLD2 (cysteine rich secretory protein LCCL domain containing 2)
- CUX1 (cut like homeobox 1)
- CYFIP2 (cytoplasmic FMR1 interacting protein 2)
- DAG1 (dystroglycan 1)
- DARS1 (aspartyl-tRNA synthetase 1)
- DDIT4 (DNA damage inducible transcript 4)
- DEFB1 (defensin beta 1)
- DUSP6 (dual specificity phosphatase 6)
- EI24 (EI24 autophagy associated transmembrane protein)
- ENAH (ENAH actin regulator)
- EPAS1 (endothelial PAS domain protein 1)
- EPHX1 (epoxide hydrolase 1)
- EPS8 (EGFR pathway substrate 8, signaling adaptor)
- ETS2 (ETS proto-oncogene 2, transcription factor)
- FABP4 (fatty acid binding protein 4)
- FBLN1 (fibulin 1)
- FCGBP (Fc gamma binding protein)
- FGFR1 (fibroblast growth factor receptor 1)
- FGFR2 (fibroblast growth factor receptor 2)
- FHL1 (four and a half LIM domains 1)
- FOXO1 (forkhead box O1)
- FYN (FYN proto-oncogene, Src family tyrosine kinase)
- GAGE3
- GNAI1 (G protein subunit alpha i1)
- GOT1 (glutamic-oxaloacetic transaminase 1)
- GPNMB (glycoprotein nmb)
- GULP1 (GULP PTB domain containing engulfment adaptor 1)
- H1-2 (H1.2 linker histone, cluster member)
- H2AC6 (H2A clustered histone 6)
- H2BC12 (H2B clustered histone 12)
- H3C10 (H3 clustered histone 10)
- HAL (histidine ammonia-lyase)
- HEBP1 (heme binding protein 1)
- HECA (HECA ribonucleoprotein granule regulator)
- HOOK2 (hook microtubule tethering protein 2)
- HOXA5 (homeobox A5)
- ID1 (inhibitor of DNA binding 1)
- IFI6 (interferon alpha inducible protein 6)
- IMPA2 (inositol monophosphatase 2)
- ISYNA1 (inositol-3-phosphate synthase 1)
- KIF2C (kinesin family member 2C)
- LAGE3 (L antigen family member 3)
- LRRFIP1 (LRR binding FLII interacting protein 1)
- MEF2C (myocyte enhancer factor 2C)
- MID1IP1 (MID1 interacting protein 1)
- MLXIP (MLX interacting protein)
- MRTFB (myocardin related transcription factor B)
- MYH10 (myosin heavy chain 10)
- MYO6 (myosin VI)
- NQO1 (NAD(P)H quinone dehydrogenase 1)
- NXN (nucleoredoxin)
- ORM1 (orosomucoid 1)
- OSR2 (odd-skipped related transciption factor 2)
- PAPSS2 (3'-phosphoadenosine 5'-phosphosulfate synthase 2)
- PDPK1 (3-phosphoinositide dependent protein kinase 1)
- PHF20 (PHD finger protein 20)
- PLEKHA1 (pleckstrin homology domain containing A1)
- PLIN2 (perilipin 2)
- PNKP (polynucleotide kinase 3'-phosphatase)
- PRAF2 (PRA1 domain family member 2)
- PRKAR2B (protein kinase cAMP-dependent type II regulatory subunit beta)
- PROM1 (prominin 1)
- PRR7 (proline rich 7, synaptic)
- PSIP1 (PC4 and SRSF1 interacting protein 1)
- PTP4A1 (protein tyrosine phosphatase 4A1)
- RBP4 (retinol binding protein 4)
- RPS4Y1 (ribosomal protein S4 Y-linked 1)
- RPS6KA1 (ribosomal protein S6 kinase A1)
- SCGB2A1 (secretoglobin family 2A member 1)
- SCNN1A (sodium channel epithelial 1 subunit alpha)
- SELENOP (selenoprotein P)
- SERPINF1 (serpin family F member 1)
- SH3TC1 (SH3 domain and tetratricopeptide repeats 1)
- SKAP2 (src kinase associated phosphoprotein 2)
- SLC1A1 (solute carrier family 1 member 1)
- SON (SON DNA and RNA binding protein)
- SQOR (sulfide quinone oxidoreductase)
- STXBP1 (syntaxin binding protein 1)
- SYNE3 (spectrin repeat containing nuclear envelope family member 3)
- TENT5A (terminal nucleotidyltransferase 5A)
- TFRC (transferrin receptor)
- THOC2 (THO complex subunit 2)
- TIAM1 (TIAM Rac1 associated GEF 1)
- TKTL1 (transketolase like 1)
- TM7SF2 (transmembrane 7 superfamily member 2)
- TMSB15A (thymosin beta 15A)
- TOB1 (transducer of ERBB2, 1)
- TSPAN13 (tetraspanin 13)
- TXNRD1 (thioredoxin reductase 1)
- USP9X (ubiquitin specific peptidase 9 X-linked)
- WFS1 (wolframin ER transmembrane glycoprotein)
- ZFP36 (ZFP36 zinc finger CCCH-type)
- ZNF331 (zinc finger protein 331)

Decreased expression (146):
- MYL9 (myosin light chain 9)
- PRKD3 (protein kinase D3)
- CEACAM6 (CEA cell adhesion molecule 6)
- APOD (apolipoprotein D)
- EDN1 (endothelin 1)
- LGR5 (leucine rich repeat containing G protein-coupled receptor 5)
- PLAU (plasminogen activator, urokinase)
- KRT5 (keratin 5)
- IGLJ3 (immunoglobulin lambda joining 3)
- IFI16 (interferon gamma inducible protein 16)
- AQP3 (aquaporin 3 (Gill blood group))
- MOK (MOK protein kinase)
- CXCL8 (C-X-C motif chemokine ligand 8)
- ALDH3A1 (aldehyde dehydrogenase 3 family member A1)
- KLK6 (kallikrein related peptidase 6)
- TMEM47 (transmembrane protein 47)
- FCGR1BP (Fc gamma receptor Ib, pseudogene)
- CXCL9 (C-X-C motif chemokine ligand 9)
- PPBP (pro-platelet basic protein)
- CCND2 (cyclin D2)
- CXCL1 (C-X-C motif chemokine ligand 1)
- OAS1 (2'-5'-oligoadenylate synthetase 1)
- DKK1 (dickkopf Wnt signaling pathway inhibitor 1)
- BCAT1 (branched chain amino acid transaminase 1)
- PKP1 (plakophilin 1)
- CXCL5 (C-X-C motif chemokine ligand 5)
- CXCL10 (C-X-C motif chemokine ligand 10)
- AMD1 (adenosylmethionine decarboxylase 1)
- CCL2 (C-C motif chemokine ligand 2)
- CST1 (cystatin SN)
- TNFAIP6 (TNF alpha induced protein 6)
- ENC1 (ectodermal-neural cortex 1)
- S100A2 (S100 calcium binding protein A2)
- WARS1 (tryptophanyl-tRNA synthetase 1)
- FHL2 (four and a half LIM domains 2)
- KRT17 (keratin 17)
- SERPINB5 (serpin family B member 5)
- POLE2 (DNA polymerase epsilon 2, accessory subunit)
- IGLL3P (immunoglobulin lambda like polypeptide 3, pseudogene)
- ZBTB38 (zinc finger and BTB domain containing 38)
- XBP1 (X-box binding protein 1)
- RCN1 (reticulocalbin 1)
- IGL (immunoglobulin lambda locus)
- KRT6B (keratin 6B)
- TNFAIP2 (TNF alpha induced protein 2)
- GJA1 (gap junction protein alpha 1)
- LOX (lysyl oxidase)
- SEC22B (SEC22 homolog B, vesicle trafficking protein)
- PHLDA1 (pleckstrin homology like domain family A member 1)
- MAFF (MAF bZIP transcription factor F)
- TGFB1I1 (transforming growth factor beta 1 induced transcript 1)
- S100A10 (S100 calcium binding protein A10)
- EIF5A (eukaryotic translation initiation factor 5A)
- PYCR1 (pyrroline-5-carboxylate reductase 1)
- GBP2 (guanylate binding protein 2)
- NETO2 (neuropilin and tolloid like 2)
- BHLHE41 (basic helix-loop-helix family member e41)
- CD59 (CD59 molecule (CD59 blood group))
- CFB (complement factor B)
- VCAM1 (vascular cell adhesion molecule 1)
- CDH2 (cadherin 2)
- NIBAN1 (niban apoptosis regulator 1)
- ADGRE5 (adhesion G protein-coupled receptor E5)
- GREM1 (gremlin 1, DAN family BMP antagonist)
- AZGP1 (alpha-2-glycoprotein 1, zinc-binding)
- PSMB8 (proteasome 20S subunit beta 8)
- FOSL1 (FOS like 1, AP-1 transcription factor subunit)
- TRAF1 (TNF receptor associated factor 1)
- TNC (tenascin C)
- TPM1 (tropomyosin 1)
- FKBP11 (FKBP prolyl isomerase 11)
- KRT14 (keratin 14)
- IL15 (interleukin 15)
- FABP7 (fatty acid binding protein 7)
- PTN (pleiotrophin)
- APOL3 (apolipoprotein L3)
- KCNN4 (potassium calcium-activated channel subfamily N member 4)
- IL32 (interleukin 32)
- ANXA1 (annexin A1)
- NFKBIA (NFKB inhibitor alpha)
- NEFL (neurofilament light chain)
- PLTP (phospholipid transfer protein)
- PLAAT4 (phospholipase A and acyltransferase 4)
- ICAM1 (intercellular adhesion molecule 1)
- DDX39A (DExD-box helicase 39A)
- MLLT11 (MLLT11 transcription factor 7 cofactor)
- CRYBG1 (crystallin beta-gamma domain containing 1)
- PLAT (plasminogen activator, tissue type)
- DOCK10 (dedicator of cytokinesis 10)
- IFRD2 (interferon related developmental regulator 2)
- TM4SF1 (transmembrane 4 L six family member 1)
- C1orf116 (chromosome 1 open reading frame 116)
- PEA15 (proliferation and apoptosis adaptor protein 15)
- IGHD (immunoglobulin heavy constant delta)
- SUB1 (SUB1 regulator of transcription)
- SLC1A3 (solute carrier family 1 member 3)
- CFLAR (CASP8 and FADD like apoptosis regulator)
- AK4 (adenylate kinase 4)
- MFSD1 (major facilitator superfamily domain containing 1)
- TRIP6 (thyroid hormone receptor interactor 6)
- CEACAM5 (CEA cell adhesion molecule 5)
- FGF1 (fibroblast growth factor 1)
- BASP1 (brain abundant membrane attached signal protein 1)
- CRYZ (crystallin zeta)
- CHST2 (carbohydrate sulfotransferase 2)
- CBR3 (carbonyl reductase 3)
- IGFBP3 (insulin like growth factor binding protein 3)
- S100A11 (S100 calcium binding protein A11)
- CD38 (CD38 molecule)
- ACAA1 (acetyl-CoA acyltransferase 1)
- NRIP3 (nuclear receptor interacting protein 3)
- XPO7 (exportin 7)
- TMPRSS11E (transmembrane serine protease 11E)
- SLCO1B3 (solute carrier organic anion transporter family member 1B3)
- COPS7A (COP9 signalosome subunit 7A)
- NME4 (NME/NM23 nucleoside diphosphate kinase 4)
- TACSTD2 (tumor associated calcium signal transducer 2)
- FABP5 (fatty acid binding protein 5)
- GBP1 (guanylate binding protein 1)
- PRSS23 (serine protease 23)
- TRAPPC3 (trafficking protein particle complex subunit 3)
- IGHM (immunoglobulin heavy constant mu)
- S100A6 (S100 calcium binding protein A6)
- CD58 (CD58 molecule)
- SOX9 (SRY-box transcription factor 9)
- CXCL11 (C-X-C motif chemokine ligand 11)
- APOBEC3G (apolipoprotein B mRNA editing enzyme catalytic subunit 3G)
- RHOBTB3 (Rho related BTB domain containing 3)
- TPM4 (tropomyosin 4)
- NBN (nibrin)
- SERPINE1 (serpin family E member 1)
- KLK10 (kallikrein related peptidase 10)
- COL8A2 (collagen type VIII alpha 2 chain)
- CAST (calpastatin)
- CXCL14 (C-X-C motif chemokine ligand 14)
- SORD (sorbitol dehydrogenase)
- SPOCK1 (SPARC (osteonectin), cwcv and kazal like domains proteoglycan 1)
- TARP (TCR gamma alternate reading frame protein)
- TSPO (translocator protein)
- GLUL (glutamate-ammonia ligase)
- WNT5A (Wnt family member 5A)
- ZBTB20 (zinc finger and BTB domain containing 20)
- CALB1 (calbindin 1)
- TAGLN2 (transgelin 2)
- GZMH (granzyme H)
- PDLIM5 (PDZ and LIM domain 5)
